GS-9973
Homo sapiens, Enrichr library LINCS L1000 Chem Pert Consensus Sigs

Set type: genes differentially expressed after treatment with a drug or compound
Resource: https://maayanlab.cloud/sigcom-lincs/#/Download

Up-regulated or higher (247):
ABHD14A, ACAA1, ACTA1, ACTG2, ADA, ADORA2B, AK1, AKAP1, AKAP8, AKIRIN1, AKR1C1, AKR1C2, ALDH3A1, ANAPC5, AQP3, ASRGL1, ASS1, AUTS2, B4GAT1, BAD, BAG2, BAX, BDH1, BIN1, BLNK,
BPHL, BUD23, C1R, C1S, CACNA2D2, CASP6, CCDC47, CCDC69, CCP110, CD9, CDC20, CDC25A, CDH1, CHEK1, CHEK2, CHFR, CHPT1, CLDN3, CNPY3, CORO1A, CRABP1, CRK, CRYAB, CXCL1, CXCL5,
CXCL6, CYBA, CYC1, DBF4, DCAF16, DCLK1, DCLRE1C, DCPS, DDOST, DDX10, DHTKD1, DIXDC1, DLST, DNAJC16, DNAJC7, DSCC1, E2F2, EEF1D, EFHD1, EIF2S3, ENDOG, ERAP2, ERP29, EXOSC2, FBLN5,
FERMT1, FKBP14, FMO3, FOXG1, FXR1, GABRP, GCLC, GLTP, GMDS, GNLY, GOLPH3L, GPD1L, GPM6A, GPM6B, GRWD1, GSTT1, GTF2H3, HACD3, HAUS2, HEATR1, HELLS, HIRA, HNRNPA0, HNRNPD, HOXA10,
HOXC10, HOXC6, HPRT1, HSPA1A, HSPA2, IER3IP1, IFRD2, IGFBP2, IGFBP4, IGLL1, IKBKE, IMPDH2, INTS7, ISG20L2, JADE1, JADE2, KAT6A, KAZN, KIFC1, KRT13, KRT7, LCK, LEFTY1, LIPG, LMNB1,
LONP2, LTF, LY6D, MAB21L1, MACROD1, MAL, MAN1C1, MAP2K6, MAT2A, MBP, MIPEP, MNAT1, MPHOSPH9, MRPS10, MRPS18B, MT1F, MT1X, MTCL1, MYB, MYBPC1, MYO5C, MZB1, NAA15, NFIB, NPIPB3,
NTRK2, NUCKS1, NUDT15, NUDT9, OARD1, OXA1L, PATZ1, PCYOX1, PEBP1, PIH1D1, PIP, PLAAT3, PLAC8, PLLP, POLG2, POPDC3, POU2AF1, PPIB, PPP1R14B, PPP2R5E, PRDX2, PRPF19, PRPF4, PTGDS, PTP4A2,
PTPRCAP, PUF60, PUS7, PWP1, QDPR, RABEPK, RAD23B, RAD51, RASSF1, RBM3, RBM34, REPIN1, RFC2, RFC4, RFC5, RNF167, RPS6KA1, RRAGD, RSL1D1, RXYLT1, SAA4, SDF2L1, SELPLG, SFRP1, SH3YL1,
SHMT1, SKP2, SLC25A38, SLC43A1, SLC47A1, SLC52A2, SLC7A11, SMARCD2, SNCA, SNRPD1, SORD, SORL1, SPAG6, SPOCK2, SRPX, ST14, STAT3, TBC1D31, TECR, TFF3, TGFBR3, THBS4, THYN1, TIMP4, TIPIN,
TMEM87A, TOMM20, TOR3A, TP53, TUBD1, UBE2G2, UBE2S, UNG, USP14, VASH2, VRK1, XPOT, ZBTB35, ZIC1, ZKSCAN1, ZNF160, ZNF395, ZNF430, ZNF44, ZNF652, ZNF721, ZNF91

Down-regulated or lower (242):
AHNAK, NOTCH2, SULT1C2, UQCRQ, CTSD, KLF10, PLCB1, PPP1R3C, ITGAM, GABBR1, SERPINB2, MAP4K3, SERPINA1, CYP1B1, ARPC5, PLXNC1, ANXA5, CDC42EP3, UBE2D1, TGFB1, MGAM, IL2RG, MTMR11, SRGN, MICAL2,
HSPA6, EMP1, SPP1, HPGD, RIN2, LST1, MS4A4A, GPNMB, NEK7, PELI1, CLEC7A, CDA, VCAN, SPON1, MMP8, CD86, TNFSF10, TNNT1, LMO2, BCL2A1, ARAP3, GLRX, CPE, COL11A1, AHR,
CD48, TCN1, AP3S1, TESK1, LPAR6, RIPOR2, ZFP36L1, POSTN, MYOF, TFEC, MAFB, WASHC4, STX11, LY96, S100A13, LMO3, PTGER4, RAPGEF2, RGS1, SMPDL3A, PTPN6, SPRY1, MYO1D, CDKN1A, COL15A1,
SLC30A1, LYPD1, NR4A1, SNAI2, DYNLT1, PLXNB2, ACKR3, SYNPO, ZNF267, COL10A1, ITGB2, RGS2, GJA1, RALB, ELOVL5, INHBA, SLPI, CHIT1, CRISP3, LGALS2, TLN1, GNG10, EGR1, EDN1, CCL4,
CD69, CEACAM8, HOXB2, CTSA, SEC24A, MMP9, SUB1, ADAMDEC1, GULP1, MEIS2, FXYD6, COX7B, AIM2, DPYD, CXCL10, ZC3H12A, COL5A1, MEIS1, ITGAV, NCKAP1, GBP2, IER5, GPR137B, NCF2, RGS16,
FGFR3, TENT4A, HK3, SAMSN1, CFLAR, HOPX, CD93, SLC7A7, IL1RN, MEST, SEC14L1, ID4, QPCT, MAFF, DCN, CAMK2N1, ARG1, BTG3, VNN1, F5, FGR, TGM2, CXCL11, GMFB, ELOB,
TMEM45A, GM2A, PEG10, GRP, S100A9, PHLDA2, MGLL, MARCKS, LRRC15, GCH1, IFI44, MDFIC, EGR2, FLNA, SERTAD2, SLC16A1, GAS1, DNAJA3, CLEC2B, CEACAM6, TSC2, ARID4B, JUNB, ETS2, LUM,
ID2, BAG3, MRPL33, GIMAP4, ADO, CEBPB, PFKFB3, DUSP2, BPI, TSPAN7, RPS27L, CD40, CAMSAP2, BIRC3, CD52, CD36, RNF11, ZNF532, PDLIM7, BASP1, SAR1B, C5AR1, DEFA4, DCHS1, TNF,
NDUFA6, S100A8, BEX1, CHN1, SDC3, GABARAPL2, PTTG1IP, ARID5B, ANXA4, CHI3L1, APOBEC3A, SIRPA, PLSCR4, TMED7, RGS13, HSPA4, BTBD3, THBS1, NOTCH1, HLA-DPA1, COL5A2, MN1, SSPN, UBR4, GCNT3,
TIMP3, HLA-DQB1, SUCO, LIPA, GBP1, PLAGL1, CD83, TSPAN13, LIMS1, DUSP6, RAC2, FXYD3, IFI30, ATF3, EGR3, ARNT2, DYNLT3
